Organism: Homo sapiens
Source: Harmonizome dataset NIBR DRUG-seq U2OS MoA Box Gene Expression Profiles
Set type: drug perturbation
Association: gene-drug perturbation associations by differential expression of gene following drug perturbation
Measurement: gene expression by RNA-seq

Increased expression (1):
- BUD31 (BUD31 spliceosome associated protein)

Gene list: AB-71-NB55_1uM
Dose=1uM, 4-[4-(4-Fluoro-phenyl)-5-pyridin-4-yl-oxazol-2-yl]-1-methyl-piperidin-4-ol, TNF-alpha Release Inhibitors;p38 MAPK Inhibitors targeting MAPK14 (Novartis, 9819930)
Link: https://pubchem.ncbi.nlm.nih.gov/compound/9819930
